# BRD-K13662825_dinaciclib_HEPG2_24_h_0.04_um

Organism: Homo sapiens
Source: Harmonizome dataset LINCS L1000 CMAP Signatures of Differentially Expressed Genes for Small Molecules
Set type: small molecule perturbation
Association: gene-small molecule associations by differential expression of gene following small molecule perturbation
Measurement: gene expression by L1000 assay

Increased expression (44):
1060P11.3, ADH1B, AQP1, BLTP2, C6orf62, CDV3, CFI, CHI3L1, CP, DUSP2, EGR1, FAS, FKBP5, FRY, G0S2, GALNT10, HLA-DRA, HPRT1, IFI16, IGFBP2, IL13RA1, IL6ST, ITGBL1, LOC100286895, LY96,
MCL1, MXI1, NLRP2, PDGFD, PLAAT4, PRPF4, PTGS1, RRAS2, SCARB2, SCD5, SERPING1, STAT1, TAP2, TKTL1, TLR4, TMPRSS3, TNC, TXNL4B, UCHL1

Decreased expression (44):
- APOD (apolipoprotein D)
- ARPP19 (cAMP regulated phosphoprotein 19)
- CCL20 (C-C motif chemokine ligand 20)
- CCNB2 (cyclin B2)
- CDK1 (cyclin dependent kinase 1)
- CEACAM5 (CEA cell adhesion molecule 5)
- CEACAM6 (CEA cell adhesion molecule 6)
- COCH (cochlin)
- DDX3Y (DEAD-box helicase 3 Y-linked)
- EEF1D (eukaryotic translation elongation factor 1 delta)
- EPHA3 (EPH receptor A3)
- FSTL1 (follistatin like 1)
- GPM6B (glycoprotein M6B)
- H4C3 (H4 clustered histone 3)
- HEATR1 (HEAT repeat containing 1)
- HSPA8 (heat shock protein family A (Hsp70) member 8)
- HSPH1 (heat shock protein family H (Hsp110) member 1)
- IDH3B (isocitrate dehydrogenase (NAD(+)) 3 non-catalytic subunit beta)
- LCN2 (lipocalin 2)
- MAP4K4 (mitogen-activated protein kinase kinase kinase kinase 4)
- MELK (maternal embryonic leucine zipper kinase)
- MSMB (microseminoprotein beta)
- NOP56 (NOP56 ribonucleoprotein)
- NQO1 (NAD(P)H quinone dehydrogenase 1)
- PCLAF (PCNA clamp associated factor)
- PCNA (proliferating cell nuclear antigen)
- PLK1 (polo like kinase 1)
- PLPP3 (phospholipid phosphatase 3)
- PNP (purine nucleoside phosphorylase)
- PPP3CA (protein phosphatase 3 catalytic subunit alpha)
- PTPRN2 (protein tyrosine phosphatase receptor type N2)
- RAE1 (ribonucleic acid export 1)
- RPS4Y1 (ribosomal protein S4 Y-linked 1)
- S100P (S100 calcium binding protein P)
- SCD (stearoyl-CoA desaturase)
- SERPINB6 (serpin family B member 6)
- SERPINF1 (serpin family F member 1)
- SNCA (synuclein alpha)
- SNRPB (small nuclear ribonucleoprotein polypeptides B and B1)
- TFF3 (trefoil factor 3)
- TGFBI (transforming growth factor beta induced)
- TLE1 (TLE family member 1, transcriptional corepressor)
- TXLNA (taxilin alpha)
- VCAN (versican)
